# Vismodegib_SW 1271

Organism: Homo sapiens
Source: Harmonizome dataset Tahoe Therapeutics Tahoe 100M Perturbation Atlas
Set type: drug perturbation
Association: gene-drug perturbation associations by differential expression of gene following drug perturbation
Measurement: gene expression by RNA-seq

Vismodegib perturbation in SW 1271 cell line (Tahoe Therapeutics)

Increased expression (100):
IGFBP3, FNDC3B, HILPDA, PHLDB2, THSD4, BASP1, SDC4, MAP4K4, TM4SF1, ITGA2, CAPRIN2, TRIO, PARD3, PDE8A, DERA, SEMA3C, TMF1, RNF111, GIGYF2, CNOT2, TAF15, KDM6A, SOD2, TMSB10, FTH1,
CUL3, ABL1, PBX3, ANKRD36, FAM3C, BRAF, ECT2, GPR107, BZW1, PRKDC, ELL2, NBAS, CXCL8, WDFY2, FMNL2, PYGL, SEPTIN2, TOP2B, PIK3C3, ATP13A3, DNER, CUL5, FLNB, IQGAP1, ITSN2,
RALA, NCEH1, NSD1, FXR1, MTREX, FGD6, KAT2B, ETS1, EXOC6B, FTO, SEC22A, GOLIM4, SYNCRIP, RPS6KC1, KIAA1958, ASAP1, IFIT2, H1-4, IER3, XPO1, TASOR2, INSIG1, TCP1, COG6, PMAIP1,
SNRNP200, NALCN, TMEM263, NEDD1, CDK19, PALS1, TRIP12, TMEM106B, PDSS2, HLTF, RAB3GAP1, SMAD5, DNAJC7, PRKD1, ZBTB25, DIAPH3, AKAP13, ANXA5, HDLBP, FAF2, CIRSR, PPP4R4, SMC4, RERE, EPAS1

Decreased expression (100):
GAPDH, HSP90AA1, HSP90B1, MACF1, TAF1D, SMYD3, GOLGA4, RBM39, IARS1, LDHA, CRIM1, TPT1, DST, IMMP2L, HNRNPA2B1, RPLP1, LOC112694756, ZSWIM6, BCAS3, CALM2, SQSTM1, RPL26, RRBP1, MTHFD1L, RALY,
FBXL7, GLS2, MBNL2, INTS6, CPNE1, NDRG1, PLOD2, SLC38A2, POFUT4, ERC1, CD44, PABPC1, PKM, LMNA, ATG7, NAP1L1, NEDD4L, FLNA, LRPPRC, DDX5, RDX, GBE1, RPS25, PPFIA1, BMPR2,
STARD4, ANKRD12, RPLP2, VIM, NFE2L2, GNAS, RPL12, MDGA2, SEPTIN9, ZNF638, HSPA5, RPL27, PRELID2, KIF5B, PRRC2C, RPS20, USP34, PRKCA, PPP6R3, SERPINE2, RPL9, EIF5B, IGF2BP3, CTTN, NUP58,
FUS, EPB41L2, ZCCHC8, SLC4A7, HMGA2, AK1, ANKRD11, APBB2, TMEM123, ABL2, ETV1, JARID2, ZBTB20, CLIP1, FBXO11, ERC2, HM13, TMEM14B, PHF20, METTL15, RPL37, RPL36, RPL38, NUP98, TPM4
